GSE146982 0 V 1 METFORMIN HUMAN
Homo sapiens, Enrichr library RummaGEO DrugPerturbations 2025

Study: GSE146982
Set type: genes differentially expressed after treatment with a drug or compound
Resource: https://rummageo.com/

Up-regulated or higher (829):
ABCC1 ABCC2 ABCC3 ABCG2 ABI2 ABLIM1 ACAA2 ACBD4 ACD ACER3 ACSF2 ACSM3 ACSS2 ADA ADAM11 ADAMTS7 ADGRB1 ADRA1D AHCYL2 AK3 AKR1B10 AKR1B15 AKR1C1 AKR1C3 AKT3
ALDH1A1 ALDH2 ALDH3A2 ALDH3B1 ALX1 AMBP AMBRA1 AMZ2 ANAPC11 ANAPC16 ANKRD13B ANKRD37 ANXA4 ANXA8L1 AP3B1 APLP1 APP AREG ARFGEF3 ARHGAP24 ARHGAP44 ARHGDIG ARHGEF28 ARHGEF3 ARL2
ARL5C ARPP19 ARRB2 ARSG ARX ATAD1 ATF3 ATP2A3 ATP5MC2 ATP6V0A1 ATP8B1 ATRAID ATRNL1 ATXN2L AVPI1 B4GALT4 BAIAP2L2 BAX BCAM BCAS3 BCAT2 BCHE BCKDHA BEAN1 BEX2
BEX3 BEX4 BIRC7 BLVRB BMP4 BMP7 BRSK1 BTN3A3 C12orf57 C19orf81 C1orf21 C1QTNF1 C20orf96 C2CD3 C4BPA C5orf63 C6orf132 CA12 CACNA1H CACNG4 CACNG6 CADM4 CADPS2 CAMLG CAPN5
CAPNS1 CARD19 CBX4 CCDC25 CCDC9 CCDC91 CCNDBP1 CD55 CD68 CDK7 CDON CDPF1 CEBPA CEBPG CENPV CERS4 CERS6 CGREF1 CHCHD10 CHMP2A CHORDC1 CIB4 CITED4 CKB CKMT1A
CLASRP CLDN2 CLIP1 CLMN CLU CMIP CNNM2 CNTN1 CNTNAP3 CNTNAP3B CNTNAP3C COBL COCH COL4A3 COL4A4 COL4A5 COL5A2 COLEC11 COQ10A CORO1B CORO2A COX6A1 COX6B1 COX7C CPEB4
CPLX2 CPNE1 CPNE4 CPNE7 CPT1A CREG1 CRH CRISPLD1 CSF2RA CSGALNACT1 CSGALNACT2 CSRP1 CTNND2 CTSB CTSF CTSH CTSL CUX1 CXCL16 CYB5A CYBRD1 CYFIP2 CYP24A1 CYP2S1 CYP39A1
CYP4F11 CYP4F12 CYSTM1 DAND5 DAPK2 DBNDD2 DCTN6 DCUN1D3 DDAH2 DDB2 DDX59 DEGS2 DHRS3 DHRS4L2 DHRS7 DHX40 DIPK1B DIRAS1 DLGAP4 DLL3 DMAC2 DMTN DNAJB9 DNAJC4 DNM1
DOK4 DPP7 DSPP DSTN DTNB DUSP12 DUSP4 DUSP5 ECH1 EDN2 EEF1A1 EEF1G EEIG1 EFL1 EGFL7 EIF1 EIF3K EIF4A2 EIF4B ELOVL7 EML2 EOMES EPAS1 EPHA10 EPHA5
EPHX1 EPHX2 ERBB3 ERC2 ERCC1 ERGIC3 ERLN ERMP1 ERN1 ERP29 ETF1 ETFA ETFB ETHE1 EVA1C EVPL EXOC3L4 EYA4 F12 F2R F2RL2 F8 FA2H FAM133A FAM177A1
FAM24B FAM3A FBL FBLIM1 FBLN1 FBXO17 FBXO22 FBXO27 FBXO46 FBXW4 FBXW5 FCGRT FDXR FGD6 FGFR4 FGL1 FLT4 FOXA1 FOXD3 FOXF2 FSTL4 FTH1 FTL FTO FUOM
FUT3 FUZ FYB1 FZR1 GAA GAB2 GABARAP GABRB3 GADD45A GALM GALNT15 GATAD1 GATM GCLC GCNT3 GDF15 GDI1 GHDC GJA1 GLMP GLP2R GLRX GNA13 GNAI1 GOLGA2
GPATCH1 GPD1 GPRC5A GPRC5B GRAMD1A GRAMD1B GRB14 GRB7 GRIN2B GRIN2D GRIP2 GSPT2 GSR GSTP1 GTF2F2 H1-2 H2AJ H3-3B HADHB HAP1 HAPLN3 HBA2 HBG1 HCN2 HES4
HEXB HEXIM1 HHEX HHIPL2 HIBADH HMGCLL1 HMX1 HNRNPLL HORMAD1 HOXC13 HRH2 HRK HSD11B1L HSD17B11 HSD17B4 HSPA2 HSPB8 HTATIP2 HTR1D HTR6 IAH1 ICA1 ID2 ID3 IER5
IFITM2 IGBP1 IGF1R IGF2BP1 IGFBP4 IGFBP6 IGSF11 IL18 IMMP2L INF2 INPP1 IP6K2 IPO7 IQSEC2 IRX2 ISCU ITGA2 ITGB4 JAKMIP3 JSRP1 JUP KCNF1 KCNQ1 KCTD13 KCTD15
KDELR1 KIAA0319 KIFC3 KISS1 KLF3 KLHL15 KLHL5 KRT7 KRT8 KRT81 KYNU LAMB1 LAPTM4A LARP6 LATS2 LETMD1 LGALS12 LGALS9C LGALSL LHX2 LIMCH1 LIMD1 LIN7A LINGO1 LIPH
LITAF LMNTD2 LOC102724023 LONRF2 LPGAT1 LRFN1 LRRC3 LRRC8A LSM14A LTA4H LTAP1 LYPD1 MACROH2A2 MAFK MANBA MAOA MAP1B MAP1LC3A MAP2K5 MAP3K10 MAPK6 MARK2 MBD6 MCL1 MCU
MED13L MED29 MEF2D MEIS3 MEST METAP2 MFF MFGE8 MGAT5B MGMT MGST1 MGST2 MIEN1 MLPH MNT MNX1 MORC4 MPC2 MPST MRPL13 MSH3 MSI2 MSL3B MSX2 MTA3
MTHFD2 MTUS1 MUC5AC MXD1 MYEOV MYRF MZF1 NAB2 NACA NALF1 NAMPT NAP1L1 NAT14 NBAS NCOA3 NDFIP2 NDUFAF2 NDUFS4 NECTIN2 NEK9 NEO1 NFATC1 NFE2 NHERF2 NINJ1
NLN NLRP2 NLRP6 NME3 NME4 NOP53 NPAS2 NPRL3 NPY4R2 NQO1 NR4A1 NR5A2 NRCAM NSA2 NTHL1 NTN4 NTPCR NTRK3 NUAK2 NUDT18 NUP210 OAS1 OBSCN OCRL OLFM2
OR10AC1 OR4Q3 OS9 OSBPL1A OSER1 OST4 PACSIN3 PAK4 PAPPA PAQR5 PARP16 PARP6 PAX7 PBX1 PBX2 PCDHA11 PCDHA5 PCDHAC2 PCGF1 PCGF2 PCNX2 PCSK1N PDCD5 PDE3A PDE4D
PDE8B PDGFD PDK4 PDLIM5 PDZD4 PECR PER1 PERP PFDN5 PGAP4 PGRMC1 PHF21B PHGDH PHLDA1 PHLDA3 PHPT1 PI4K2A PIGT PIKFYVE PIM3 PIP4P1 PKP3 PLA2G4A PLAAT3 PLAAT5
PLAC9 PLAU PLCD3 PLEKHA7 PLEKHG2 PLEKHM1 PLK3 PLPP1 PLPP2 PLS1 PM20D1 POC1B POLD4 POLE4 POLL POLR1D PON2 PON3 POPDC1 POPDC3 PPME1 PPP1R12B PPP1R14A PPP1R15A PPP1R15B
PPP2R2C PRAF2 PRDX3 PRDX5 PRKCG PROCR PROX1 PRSS12 PSAT1 PTGES PTGR1 PTGS2 PTP4A2 PTPRH PTPRM PTPRU PTRHD1 PWWP2B QPCT R3HDM2 RAB11FIP4 RAB26 RAB31 RAB3IL1 RABAC1
RABGGTB RAP1GAP RARB RASA4 RASA4B RBFOX3 RBM18 RBM20 RBM33 RBPMS2 RCBTB1 RCCD1 REEP2 REXO2 RFFL RFK RHOF RHOV RNASEH2B RNF135 RNF145 RPAIN RPL13A RPL15 RPL18
RPL26 RPL3 RPL31 RPL39 RPL4 RPL41 RPLP1 RPS11 RPS14 RPS15A RPS16 RPS17 RPS19 RPS23 RPS27L RPS3 RPS3A RPS6 RRAS RSAD1 RSL24D1 RSPO3 RTN3 S100A4 SAMD5
SAT2 SCARA5 SCCPDH SCD5 SCNN1A SCPEP1 SDK2 SEC11A SECISBP2 SEMA4G SERGEF SERINC3 SERTAD3 SFRP1 SFT2D3 SGSH SH2D3A SH3D19 SHC2 SIM2 SLC16A5 SLC16A7 SLC1A5 SLC23A1 SLC25A43
SLC26A11 SLC27A2 SLC30A5 SLC35F3 SLC35F6 SLC3A2 SLC40A1 SLC6A16 SLC6A9 SLC7A2 SLC7A7 SLC9B2 SLCO1B3 SLCO1B3-SLCO1B7 SMAD2 SMAD3 SMG9 SMIM26 SMOC1 SMOX SNX31 SPATA18 SPATA20 SPATS2 SPEG
SPG21 SPINT2 SPSB2 SPTSSA SQSTM1 SRC SRGN SRSF12 SSBP4 SSR4 ST3GAL5 ST6GALNAC4 STK32B STOM STRA6 STX8 SULT1A1 SYNGR3 SYT1 SYT17 SYT9 TACC2 TACR1 TAF1D TAF9
TBCA TBX18 TC2N TCEA2 TCF7L1 TCIM TDP2 TDRP TEAD2 TFE3 TGFBR3 THSD4 THSD7A TIAL1 TIMM17B TIPRL TJP3 TKFC TKT TM4SF1 TM4SF4 TM7SF3 TMC6 TMCO6 TMEM106C
TMEM144 TMEM147 TMEM225B TMEM230 TMEM258 TMEM265 TMEM38B TMEM59L TMEM74B TNFRSF1A TNNI3 TNPO1 TP53TG3F TPD52L1 TPT1 TRAPPC6A TRIM7 TRPA1 TRPM4 TSC22D1 TSC22D3 TSEN34 TSEN54 TSLIG3C TSPAN15
TSPAN3 TSPAN6 TSPAN7 TSPAN8 TTC13 TTC7A TUB TVP23B TWIST1 TWIST2 UBC UBE2H UBE2R2 UBL4A UGDH UGT1A6 UGT1A9 UIMC1 UNC5C UNC93B1 UPK1A URI1 USP3 UXT VAMP2
VAT1 VCAN VEZT VGLL3 VPS37A VSIG10L VTN WBP1 WDR41 WNT9A XPOT XPR1 YBX3 YEATS4 YIPF4 ZDHHC24 ZFP36 ZMAT3 ZNF185 ZNF219 ZNF385A ZNF483 ZNF496 ZNF524 ZNF579
ZNF581 ZNF711 ZP3 ZYG11A

Down-regulated or lower (777):
GRAP2, PPP6R2, CPNE3, CHSY1, CCNB2, KIF2C, UGGT1, SPTBN1, ARMC1, ZNF189, SHROOM3, CNOT6, TPGS2, LAMC1, TASOR2, BRD3OS, MRPL39, C1QTNF1, PLIN2, KIAA0753, CCNE2, PDIA3, LMBR1, TNFRSF9, TMEM165,
DHX36, TADA2B, FBXL6, ZNF706, ZNF329, ENG, P2RY6, KIF7, ARID1B, NSD2, MAPK14, ENPP2, PSMA3, AASDHPPT, H2AX, RAB20, GON4L, SH3BGRL3, BAZ1B, MROH1, ERC1, OTULIN, PLOD1, MDC1, TOX,
SALL1, ANXA5, PPIL2, BLM, PXMP2, PPHLN1, CASK, DIXDC1, FBXO30, SIN3B, STIMATE, IGSF3, STAC, ECI2, SPOCK1, EGFR, SLTM, NOP58, CYB5R3, BUB1B, TUBB2A, FZD1, LOXL1, MELK, CD99,
TRNAU1AP, HYLS1, CCN3, GTF2E1, CHST2, KIF4A, HSP90AA1, CDCA2, SYT12, TMX1, SPATS2L, CLEC4E, CENPT, GNG11, MSRB3, INCENP, NBPF10, OAF, CLSTN1, PAFAH1B1, VAMP8, PINK1, FLG, EMP2, NMT2,
VPS13D, PRMT2, TRMT61B, SLAIN2, APOL2, CD276, MAML1, CLOCK, MOCOS, RAB11FIP3, PARG, FSTL1, GPATCH8, PLEKHF2, MAGED4, MAPK1, STAT6, GNG10, TSFM, PDPN, PLEKHG4B, FAM120B, CD70, QSOX1, PTPN21,
VPS52, LDHD, ARPIN-AP3S2, RAB9B, HIF1AN, PIP4K2B, UGT8, TRIOBP, GATB, SDC3, AGO1, GBA1, PEX3, ACSL5, ESPL1, CCNY, MICOS10-NBL1, MYO1D, RTKN, CCDC149, THOC3, AGPAT3, TUBB4B, CHD7, KCTD20,
ZNF106, NTN1, ZNF800, GCDH, ANLN, RTL8B, AXIN2, SLCO2A1, GAL3ST1, SVIL, CUL2, SMYD4, DDO, ZNG1A, COLGALT1, SRSF8, NLRX1, DROSHA, KIF23, UBXN2A, P3H3, DCAF15, CDKN2C, NMU, APOL1,
HMGN2, SLC30A6, ADAR, ATF7IP, FOXP1, PFKFB4, PPIP5K1, PTPRD, MAPK7, THUMPD3, NT5DC2, SUMF1, POLD3, ZC3HC1, HMGN1, GNAI3, ILK, ERCC6L, PPP6R3, CTNNB1, RSPRY1, PAPSS2, ANKRD52, MYO9B, ARHGEF5,
SLC6A8, STX10, MEN1, FOXP4, LAMB3, CALM1, TLN1, NAV1, MRPS35, PARP9, TNS1, SAPCD2, HEG1, SIRPA, ERLIN2, CD82, NAP1L4, OTUD6B, CAPZA1, VANGL1, TMPO, HMGB3, DSN1, TRADD, ATP10A,
GNG12, MMP2, TSPAN5, VTA1, TNNC1, UVSSA, MANF, PIP4K2A, ENY2, SSBP3, CDC42BPB, TJP2, SYTL3, UBXN11, ZBTB35, THOC7, RMDN1, PDIA6, PIMREG, PTGFRN, GATD1, SFT2D2, OXSR1, FAM20C, GRIK4,
SUB1, ST3GAL2, SLC39A8, NECTIN1, WASHC5, CACNA2D4, HCN4, PCYT2, PJA1, STK10, MTRFR, IGF2R, MINAR1, KATNA1, SPCS3, ANKRD13C, FANCA, HAT1, MOB3A, FOXL1, SLC43A3, NFE2L3, CAMK4, BNIP3, TCHH,
GFRA1, STRIP1, ICE1, ETV6, MLLT1, ADAMTS12, B4GALT7, AP1G1, ENOX2, TMED10, NDC80, MARCKS, SMARCA4, UTP3, AMPD2, CDH11, CCL28, MUS81, SMAP2, IGFBP7, VHL, PACRGL, CCDC127, LYPLA1, CENPI,
BORA, NIF3L1, CORO2B, OGFRL1, IRX3, PRRC2A, BTBD7, IFT56, ZNF93, SNTA1, P4HA2, DCAF13, SEPTIN11, POC1A, SRR, PTPRE, NLRP1, UBA3, MTDH, OGG1, GNG2, WDR24, BMP2, ARHGEF35, AK4,
NCBP1, FANCD2, KRT79, ITGA5, VIRMA, MAMDC2, CCDC71L, KHDRBS3, SDC2, CACNA2D3, TMEM54, MKI67, PRDM4, KLHDC3, TNFRSF14, CHD8, FBXO28, DBH, XIRP1, CCNYL1, SLC38A1, NOTCH2, RBBP4, OIP5, IFIT1,
CEP43, ADARB1, FAHD1, CTBP2, IL1R2, DZIP1L, COL6A2, SLFN11, HDAC1, DCBLD2, NUP54, ANTXR2, RHEX, NIBAN1, ZNF367, HOOK2, GNB4, SYNPO, APOBEC3B, ZCCHC17, TRABD, PKNOX1, LRRC61, CXCL5, MAGEA12,
TTYH3, PDGFC, SBF1, IFFO1, WDR36, MTCL2, RACGAP1, RAI14, ZC3H7B, NREP, RIPK4, SEMA3F, ARHGEF40, NUDCD1, ZWILCH, FKBP14, KDM2B, MAGI1, GTPBP2, ZFP41, APCDD1L, TMEM273, TFPI2, CNRIP1, ZEB2,
LDLRAP1, ZNF41, SIRAL2, BNC1, PICALM, ACO1, P3H2, HSPA12A, TACC3, EFCAB14, PRKAR2A, POFUT2, KAZN, KIAA0232, MTERF4, CCZ1B, RTF1, BRINP1, RRAS2, C12orf75, WBP1L, ITGB3, ANKRD17, ARID5A, TCF7,
MMP19, NBPF14, DHX58, GPRASP2, HYOU1, CC2D1B, SRCAP, UGT1A8, CDH13, COPB2, CCDC88C, LRP12, SASH1, PTK7, PNMA2, NCBP3, COASY, STIL, FZR1, PRR11, EIF4EBP2, HOXA10, CBFB, ZNF239, RABGEF1,
ATAD2, ABCA1, ALS2, CSK, FGFRL1, USP13, INIP, CTAGE8, TENM3, PACSIN2, ASF1A, LPCAT1, UBE4A, TRIM44, ZMIZ2, ADD1, BARD1, KALRN, COL6A1, NFIX, GSTT2B, SLCO4A1, CALR, ATPSCKMT, GLG1,
PPP2R1B, KIFBP, TNRC6A, CADM1, UXT, GALE, ATP6V1C1, PTPRF, RARRES2, FUT8, WDR91, WAPL, KCNS3, RNF216, TAF2, DNTTIP2, SON, CCDC134, DNAJC8, LRIG1, CCDC80, SLC17A9, PPIC, TAPBP, ZNF736,
MAN1A2, KANK1, ATP6V1H, FOSL2, COXFA4L3, CES2, DOT1L, CHD4, ZNF430, ROBO4, STXBP5, C6orf62, DKK3, ADAM12, TTF2, MRPL13, IRX5, ADGRA3, KIFC1, SDF4, CCDC93, KCNMA1, PIP5K1C, PHF23, CNOT11,
SORCS2, LAPTM4B, CCNA2, PIK3CB, CCDC50, ZNF253, CFH, RIPOR1, NRAS, GTF2H5, TINAG, MCC, SLC71A2, KCNC4, COPA, MALT1, RBPJ, MID2, UBE2V2, PRDX2, TENM4, CYB561, DOCK7, ZFYVE21, SNX21,
MIDEAS, ADAMTS9, ATP6V1B2, SACK1D, RAC2, QPRT, IGF2BP2, GLYR1, OSBPL3, GAS2L1, AGPAT4, MTMR12, MSH2, DUSP6, KIF20B, CDCA3, PCNT, TP73, MYCBP, BCL9, LMNB1, HOXD9, FBXO5, MEIS2, EIF5A2,
HMGB1, KIAA1671, TMEM64, KIF18B, OAT, CAVIN3, DDOST, BPNT2, PCGF3, PDLIM1, GPR55, PLA2G15, DYNC1LI2, RNF26, B3GNT7, FERRY3, ARHGEF17, NAV2, ANKS1A, ESYT1, CRAMP1, BST2, SSR1, ZNF700, ZC3H7A,
MTRR, HLA-A, LGALS1, TUSC1, PRDM8, ZC3H14, CTNNAL1, TONSL, SNX9, BMP1, PLEK, DMAP1, NCAPH2, CTSZ, GMNN, ATP6V0D1, EDC4, POLR2B, KIAA1217, DTX3L, ABLIM3, MOGAT2, ENPP1, ANPEP, CTBP1,
TRMU, SPC24, PEX26, DHX32, EFEMP2, CCBE1, STING1, AJUBA, DNAJC14, PAFAH1B2, SPANXN1, FAM174B, GLIPR2, PDCD6IP, HLA-C, NACC1, CDCA8, NASP, GCAT, BACE2, TRIO, PLEKHO1, GPR15, CTR9, TSPYL1,
USP1, CASP8, NCAPG, PHLDB1, TINAGL1, ANKRD50, NTNG2, FBH1, XRCC2, TRAK2, SRRT, KCTD14, PDHA1, USP40, NOTCH2NLB, ZNF878, YWHAZ, BCAT1, HLA-B, FBXO42, ADGRE5, RAPGEF2, LMF2, DIAPH3, ARSJ,
PCDHGC3, RGL2, GTSE1, LRRC17, PCDH7, SPNS2, MYO1B, POGLUT3, MAP2K4, SKA3, BLACAT1, TTPAL, CCNF, SEC22B, P3H1, MTSS1, H2AZ2, PMS2, CDYL2, MAD2L1, CAV1, TENT5A, FAM193A, STMN1, PPP1R35,
HNRNPUL2, NAGA, COG4, PDPK1, NT5C2, CDC27, GSTT2, PRC1, RAI1, DPYSL3, TRABD2A, CHST14, MYORG, CLDN1, C6orf89, GET1, SIX1, PARP4, RFX8, STC1, VAMP5, TCF19, NFATC2IP, B4GALT2, FOXRED1,
MED16, EFNB1, PHAF1, SLC25A24, TPST1, B3GALNT1, SV2A, GPC4, JCAD, MTAP, E2F7, MCAM, NMI, QRICH1, ANXA6, EPB41L2, SHCBP1, KLHL36, CXCL8, NYNRIN, TRIB2, ZMYND11, ZNF827, PIK3R4, WNT10A,
IPO8, AQR, KIF13A, PLPP6, FRMD4A, BAALC, TGFBR2, EIF1AX, TRIM8, CARD10, DGLUCY, NCAPG2, GNAI2, SEC14L6, PEX2, CMTM6, ZNF655, POMGNT2, UTP23, HJURP, SUSD1, PSRC1, CGNL1, MRFAP1L1, MYH10,
TRMT5, BGN
